Differentially Expressed Genes In HD Vs Control Brain Endothelial Cells GSE97100
Mus musculus, Enrichr library HDSigDB Mouse 2021

Study: GSE97100
Set type: gene signatures collected for Huntington's disease research
Resource: https://www.hdinhd.org/

Genes (146):
Abca5, Adamts18, Adamts6, Ahrr, Akap12, Arrb1, Arsj, Atp11c, Atp1a2, Bcl11a, Bclaf3, Bex1, Bex3, Bmp5, Bmp7, Bst2, Btg2, Calhm5, Ccbe1, Ccn1, Ccn2, Cd22, Cd82, Cdkn1c, Cebpa,
Celsr1, Cldn15, Cxcl14, Cyp24a1, Dach1, Dbp, Dcbld1, Dock11, Dpp10, Efnb1, Eif1ax, Elavl2, Enc1, Enox2, Epb41l4b, Fam131b, Fam199x, Fam72a, Fhod3, Firre, Fut9, Galnt10, Gcnt2, Gdnf, Gemin8,
Gja5, Gprin1, Herpud1, Hpgd, Hs6st2, Igfbp4, Igfbp7, Kcnma1, Kif26b, Klhl13, Maml2, Mbnl3, Mertk, Mocs1, Morc4, Morf4l2, Mospd1, Mrc2, Msi2, Msrb3, Mtm1, Myh14, Myo7a, Nexn, Nfatc2,
Nkain1, Nxph2, Ocrl, Ofd1, Ovol1, Pcdh7, Phf6, Pja1, Plac8, Popdc2, Prag1, Prdx4, Prps2, Pthlh, Ptprd, Ptprf, Pudp, Rab39b, Rab40b, Radx, Rgs16, Rhobtb2, Rps4x, Rps6ka3, S100a4,
Sat1, Schip1, Septin5, Sertad4, Slc16a12, Slc16a9, Slc18a3, Slc25a48, Slc4a8, Slc8a1, Slc9a7, Smarca1, Sms, Sp6, Srpx2, Ssc4d, St6galnac3, Stag2, Stambpl1, Stk26, Synpo2, Syt1, Tab3, Tceal1, Tceal3,
Tceal5, Tceal7, Tceal8, Tceal9, Tceanc, Tln2, Tmeff2, Tmem200a, Tmem92, Tmsb4x, Trank1, Trappc2b, Trim66, Trps1, Trpv6, Tspan15, Txnip, Vgf, Wdr44, Wnt7b, Zfhx4
